CPC004 HA1E 24H-niclosamide-10.0
Homo sapiens, Enrichr library LINCS L1000 Chem Pert

Set type: genes differentially expressed after treatment with a drug or compound
Resource: https://clue.io/

Up-regulated or higher (143):
- ACTL7A (actin like 7A)
- ADAM23 (ADAM metallopeptidase domain 23)
- ADCYAP1 (adenylate cyclase activating polypeptide 1)
- ADH5 (alcohol dehydrogenase 5 (class III), chi polypeptide)
- AKAP9 (A-kinase anchoring protein 9)
- AKR1C2 (aldo-keto reductase family 1 member C2)
- ALG12 (ALG12 alpha-1,6-mannosyltransferase)
- ALX3 (ALX homeobox 3)
- AMZ2 (archaelysin family metallopeptidase 2)
- APEH (acylaminoacyl-peptide hydrolase)
- APOE (apolipoprotein E)
- ARHGAP33 (Rho GTPase activating protein 33)
- ASRGL1 (asparaginase and isoaspartyl peptidase 1)
- ATN1 (atrophin 1)
- BAZ2A (bromodomain adjacent to zinc finger domain 2A)
- BCKDK (branched chain keto acid dehydrogenase kinase)
- BIRC3 (baculoviral IAP repeat containing 3)
- BMP7 (bone morphogenetic protein 7)
- BTF3P11 (basic transcription factor 3 pseudogene 11)
- C2CD5 (C2 calcium dependent domain containing 5)
- C5 (complement C5)
- CA4 (carbonic anhydrase 4)
- CAMSAP2 (calmodulin regulated spectrin associated protein family member 2)
- CASP6 (caspase 6)
- CAV2 (caveolin 2)
- CAV3 (caveolin 3)
- CBLL1 (Cbl proto-oncogene like 1)
- CCDC144A (coiled-coil domain containing 144A)
- CCL25 (C-C motif chemokine ligand 25)
- CCNA2 (cyclin A2)
- CCT6A (chaperonin containing TCP1 subunit 6A)
- CDC45 (cell division cycle 45)
- CDH3 (cadherin 3)
- CDHR1 (cadherin related family member 1)
- CDK4 (cyclin dependent kinase 4)
- CEP76 (centrosomal protein 76)
- CGGBP1 (CGG triplet repeat binding protein 1)
- CHRDL1 (chordin like 1)
- COL1A1 (collagen type I alpha 1 chain)
- COPS7A (COP9 signalosome subunit 7A)
- CPA4 (carboxypeptidase A4)
- CSHL1 (chorionic somatomammotropin hormone like 1)
- CTF1 (cardiotrophin 1)
- DCAF10 (DDB1 and CUL4 associated factor 10)
- DLEC1 (DLEC1 cilia and flagella associated protein)
- DNMT3L (DNA methyltransferase 3 like)
- DPT (dermatopontin)
- DSC2 (desmocollin 2)
- DSE (dermatan sulfate epimerase)
- DSG1 (desmoglein 1)
- DTL (denticleless E3 ubiquitin protein ligase adapter)
- EBNA1BP2 (EBNA1 binding protein 2)
- ELAC2 (elaC ribonuclease Z 2)
- EN1 (engrailed homeobox 1)
- EPS8 (EGFR pathway substrate 8, signaling adaptor)
- ERLIN1 (ER lipid raft associated 1)
- ESR2 (estrogen receptor 2)
- EXD3 (exonuclease 3'-5' domain containing 3)
- FBXO9 (F-box protein 9)
- FCGR2A (Fc gamma receptor IIa)
- FSCN1 (fascin actin-bundling protein 1)
- FUS (FUS DNA/RNA binding protein)
- GCFC2 (GC-rich sequence DNA-binding factor 2)
- GCM2 (GCM transcription factor 2)
- GJA9 (gap junction protein alpha 9)
- GLRA2 (glycine receptor alpha 2)
- GNAT1 (G protein subunit alpha transducin 1)
- GNB1 (G protein subunit beta 1)
- GNB5 (G protein subunit beta 5)
- GRM4 (glutamate metabotropic receptor 4)
- GRM7 (glutamate metabotropic receptor 7)
- GTSE1 (G2 and S-phase expressed 1)
- GYS1 (glycogen synthase 1)
- H4C1 (H4 clustered histone 1)
- HDAC6 (histone deacetylase 6)
- HFE (homeostatic iron regulator)
- HK1 (hexokinase 1)
- HNF4G (hepatocyte nuclear factor 4 gamma)
- HSD17B11 (hydroxysteroid 17-beta dehydrogenase 11)
- HSPH1 (heat shock protein family H (Hsp110) member 1)
- HUS1 (HUS1 checkpoint clamp component)
- IFT81 (intraflagellar transport 81)
- IGHM (immunoglobulin heavy constant mu)
- IL17RB (interleukin 17 receptor B)
- INVS (inversin)
- ITGA10 (integrin subunit alpha 10)
- ITGA2B (integrin subunit alpha 2b)
- ITGB3 (integrin subunit beta 3)
- ITPK1 (inositol-tetrakisphosphate 1-kinase)
- ITSN1 (intersectin 1)
- KAT8 (lysine acetyltransferase 8)
- KCNA2 (potassium voltage-gated channel subfamily A member 2)
- LAP3 (leucine aminopeptidase 3)
- LMO4 (LIM domain only 4)
- LOC644450
- MACF1 (microtubule actin crosslinking factor 1)
- MAPRE3 (microtubule associated protein RP/EB family member 3)
- MBNL1 (muscleblind like splicing regulator 1)
- MELK (maternal embryonic leucine zipper kinase)
- MNAT1 (MNAT1 component of CDK activating kinase)
- NOTCH1 (notch receptor 1)
- NPBWR2 (neuropeptides B and W receptor 2)
- NR0B1 (nuclear receptor subfamily 0 group B member 1)
- NR0B2 (nuclear receptor subfamily 0 group B member 2)
- NR2F6 (nuclear receptor subfamily 2 group F member 6)
- OXSR1 (oxidative stress responsive kinase 1)
- PHKB (phosphorylase kinase regulatory subunit beta)
- PLS1 (plastin 1)
- PMAIP1 (phorbol-12-myristate-13-acetate-induced protein 1)
- PMP22 (peripheral myelin protein 22)
- PNLIPRP2 (pancreatic lipase related protein 2 (gene/pseudogene))
- POLE2 (DNA polymerase epsilon 2, accessory subunit)
- POU5F1P4 (POU class 5 homeobox 1 pseudogene 4)
- PPFIBP2 (PPFIB scaffold protein 2)
- PPP1CA (protein phosphatase 1 catalytic subunit alpha)
- PPP2R2D (protein phosphatase 2 regulatory subunit Bdelta)
- PPP2R5D (protein phosphatase 2 regulatory subunit B'delta)
- PRKD3 (protein kinase D3)
- PRPH (peripherin)
- PTGES (prostaglandin E synthase)
- PTK2B (protein tyrosine kinase 2 beta)
- RBMS1 (RNA binding motif single stranded interacting protein 1)
- RERE (arginine-glutamic acid dipeptide repeats)
- RFC5 (replication factor C subunit 5)
- RHOV (ras homolog family member V)
- RNF34 (ring finger protein 34)
- SDHAF3 (succinate dehydrogenase complex assembly factor 3)
- SMC1A (structural maintenance of chromosomes 1A)
- SNCA (synuclein alpha)
- ST3GAL6 (ST3 beta-galactoside alpha-2,3-sialyltransferase 6)
- SYNGR3 (synaptogyrin 3)
- TAOK2 (TAO kinase 2)
- TAX1BP1 (Tax1 binding protein 1)
- TBC1D1 (TBC1 domain family member 1)
- TCF12 (transcription factor 12)
- TCF20 (transcription factor 20)
- TNK2 (tyrosine kinase non receptor 2)
- TRBV10-2 (T cell receptor beta variable 10-2)
- TRIM13 (tripartite motif containing 13)
- UBL4A (ubiquitin like 4A)
- ZNF706 (zinc finger protein 706)
- ZWILCH (zwilch kinetochore protein)
- ZWINT (ZW10 interacting kinetochore protein)

Down-regulated or lower (163):
ABCC3, ABHD6, ACAA2, ACOX1, ADAM17, ADAM3A, ADCK2, ADCY2, ADRB2, ADSL, AGL, AKT1, AMD1, ANXA10, ANXA11, AP1M2, AP3D1, APBB2, APC2, APMAP, APPBP2, ARHGDIA, ARL4D, ARSD, ASB1,
ASIC2, ATP2C1, ATP5MJ, ATP6V0A1, BABAM2, BCLAF1, BECN1, BIN1, BTD, BTN3A1, C11orf71, C14orf93, C6orf62, CACNB1, CALM1, CALU, CAPRIN2, CAV1, CCDC59, CCDC81, CCL18, CCL22, CCNC, CCND2, CD36,
CD47, CD55, CD7, CDC14A, CDC14B, CDC16, CDKN2D, CEP135, CEP85, CFLAR, CHD7, CHML, CHRNA3, CHRNA4, CILP, CIZ1, CLSTN1, CNIH1, COCH, COPE, COPZ1, COPZ2, CREBBP, CTDP1, CUL5,
CXCR3, DDAH1, DFFB, DKK3, DNAH6, DNAJC22, DNASE1L1, DNPH1, DRAM1, EEF1D, EIF3M, ELAVL4, ELOC, ENPP1, ESRRA, F11R, FAM13A, FLAD1, GABRG2, GABRR2, GAPDH, GFI1B, GGA1, GMIP, GNAI3,
GOLGA1, GORASP2, GRM1, GRN, HEBP1, HLA-DRA, HLTF, HMGCS1, HROB, HTT, IDH3G, IL27RA, IL6ST, INKA2, KNOP1, LYRM1, MAPKAPK2, ME2, MUC1, NALF2, NFATC4, NIBAN1, NOLC1, NOP14-AS1, NOTCH2,
NOX4, NPR2, NUP133, ODR4, OXCT1, P4HA2, PIGB, PIGF, POLG2, POP4, POU3F2, PPM1E, PRCP, PRKACA, PSMC4, PTPN21, PTPRC, PXN, RAC2, RAI14, RALA, RECK, RFNG, RGS2, SATB1,
SLC5A6, SPAG7, STAT5B, TMCO1, TMED10, TMEM230, TSKU, TSPAN3, VGLL4, XBP1, ZSCAN12, ZSCAN16, ZYX
